Organism: Homo sapiens
Source: Harmonizome dataset CMAP Signatures of Differentially Expressed Genes for Small Molecules
Set type: small molecule perturbation
Association: gene-small molecule associations by differential expression of gene following small molecule perturbation
Measurement: gene expression by microarray

Increased expression (99):
- ADCK2 (aarF domain containing kinase 2)
- AGPAT2 (1-acylglycerol-3-phosphate O-acyltransferase 2)
- ALPK1 (alpha kinase 1)
- AMBRA1 (autophagy and beclin 1 regulator 1)
- ARHGEF11 (Rho guanine nucleotide exchange factor 11)
- BAG4 (BAG cochaperone 4)
- BSPRY (B-box and SPRY domain containing)
- BTD (biotinidase)
- BTN3A1 (butyrophilin subfamily 3 member A1)
- CACNB3 (calcium voltage-gated channel auxiliary subunit beta 3)
- CACNG4 (calcium voltage-gated channel auxiliary subunit gamma 4)
- CCHCR1 (coiled-coil alpha-helical rod protein 1)
- CCP110 (centriolar coiled-coil protein 110)
- CDKAL1 (CDKAL1 threonylcarbamoyladenosine tRNA methylthiotransferase)
- CEP162 (centrosomal protein 162)
- CHM (CHM Rab escort protein)
- CST1 (cystatin SN)
- CTNND2 (catenin delta 2)
- CWF19L1 (CWF19 like cell cycle control factor 1)
- CYLD (CYLD lysine 63 deubiquitinase)
- DAGLA (diacylglycerol lipase alpha)
- DESI2 (desumoylating isopeptidase 2)
- DPYS (dihydropyrimidinase)
- DTX2 (deltex E3 ubiquitin ligase 2)
- DUSP8 (dual specificity phosphatase 8)
- FES (FES proto-oncogene, tyrosine kinase)
- FKBP8 (FKBP prolyl isomerase 8)
- GLRB (glycine receptor beta)
- GLS (glutaminase)
- GON4L (gon-4 like)
- GRK4 (G protein-coupled receptor kinase 4)
- HAMP (hepcidin antimicrobial peptide)
- HDGFL3 (HDGF like 3)
- HPS1 (HPS1 biogenesis of lysosomal organelles complex 3 subunit 1)
- IFI35 (interferon induced protein 35)
- IFIH1 (interferon induced with helicase C domain 1)
- INO80B (INO80 complex subunit B)
- IRF6 (interferon regulatory factor 6)
- IRS2 (insulin receptor substrate 2)
- KHDRBS2 (KH RNA binding domain containing, signal transduction associated 2)
- KLHL20 (kelch like family member 20)
- LHX2 (LIM homeobox 2)
- LIG4 (DNA ligase 4)
- MAGEH1 (MAGE family member H1)
- MAP7 (microtubule associated protein 7)
- MB (myoglobin)
- MBD1 (methyl-CpG binding domain protein 1)
- MGAT3 (beta-1,4-mannosyl-glycoprotein 4-beta-N-acetylglucosaminyltransferase)
- MOBP (myelin associated oligodendrocyte basic protein)
- MVP (major vault protein)
- MX1 (MX dynamin like GTPase 1)
- MZF1 (myeloid zinc finger 1)
- NACA2 (nascent polypeptide associated complex subunit alpha 2)
- NF1 (neurofibromin 1)
- NF2 (NF2, moesin-ezrin-radixin like (MERLIN) tumor suppressor)
- NOCT (nocturnin)
- NPFFR1 (neuropeptide FF receptor 1)
- NRP1 (neuropilin 1)
- NRXN3 (neurexin 3)
- NTSR1 (neurotensin receptor 1)
- NUDCD3 (NudC domain containing 3)
- NUFIP1 (nuclear FMR1 interacting protein 1)
- PDGFRL (platelet derived growth factor receptor like)
- PDK4 (pyruvate dehydrogenase kinase 4)
- PIM2 (Pim-2 proto-oncogene, serine/threonine kinase)
- PLD1 (phospholipase D1)
- PLEKHO2 (pleckstrin homology domain containing O2)
- POLR1HASP (POLR1H antisense, pseudogene)
- PPP2R5B (protein phosphatase 2 regulatory subunit B'beta)
- PRF1 (perforin 1)
- RAD50 (RAD50 double strand break repair protein)
- RARG (retinoic acid receptor gamma)
- RBBP9 (RB binding protein 9, serine hydrolase)
- RBFOX1 (RNA binding fox-1 homolog 1)
- RDX (radixin)
- REEP2 (receptor accessory protein 2)
- RPL10L (ribosomal protein L10 like)
- RPL7 (ribosomal protein L7)
- SC5D (sterol-C5-desaturase)
- SEC14L4 (SEC14 like lipid binding 4)
- SIRT3 (sirtuin 3)
- SLC11A2 (solute carrier family 11 member 2)
- SLC12A4 (solute carrier family 12 member 4)
- SLC25A16 (solute carrier family 25 member 16)
- SLC7A1 (solute carrier family 7 member 1)
- SP100 (SP100 nuclear body protein)
- SPPL2B (signal peptide peptidase like 2B)
- SPTAN1 (spectrin alpha, non-erythrocytic 1)
- TADA2A (transcriptional adaptor 2A)
- TADA3 (transcriptional adaptor 3)
- TBC1D19 (TBC1 domain family member 19)
- TMEM212 (transmembrane protein 212)
- TMEM70 (transmembrane protein 70)
- TRIM3 (tripartite motif containing 3)
- UTP18 (UTP18 small subunit processome component)
- WNT1 (Wnt family member 1)
- WWOX (WW domain containing oxidoreductase)
- ZFYVE9 (zinc finger FYVE-type containing 9)
- ZNF44 (zinc finger protein 44)

Decreased expression (99):
- ACTG2 (actin gamma 2, smooth muscle)
- ADAM15 (ADAM metallopeptidase domain 15)
- ANXA10 (annexin A10)
- ARHGEF5 (Rho guanine nucleotide exchange factor 5)
- BAP1 (BRCA1 associated deubiquitinase 1)
- BCAS3 (BCAS3 microtubule associated cell migration factor)
- BCL2L2 (BCL2 like 2)
- BGLAP (bone gamma-carboxyglutamate protein)
- C6orf47 (chromosome 6 open reading frame 47)
- CAPN15 (calpain 15)
- CARD8 (caspase recruitment domain family member 8)
- CCZ1B (CCZ1B vacuolar protein trafficking and biogenesis associated)
- CDC37L1 (cell division cycle 37 like 1, HSP90 cochaperone)
- CDC42EP2 (CDC42 effector protein 2)
- CDC73 (cell division cycle 73)
- CDK5RAP2 (CDK5 regulatory subunit associated protein 2)
- CEP72 (centrosomal protein 72)
- CHCHD7 (coiled-coil-helix-coiled-coil-helix domain containing 7)
- CLUH (CLUH binding protein of NUMT mRNA)
- COCH (cochlin)
- CRYBB2P1 (crystallin beta B2 pseudogene 1)
- CXCL6 (C-X-C motif chemokine ligand 6)
- DCAF10 (DDB1 and CUL4 associated factor 10)
- DHRS11 (dehydrogenase/reductase 11)
- EHD3 (EH domain containing 3)
- FAM13B (family with sequence similarity 13 member B)
- FHIP2B (FHF complex subunit HOOK interacting protein 2B)
- FOXC1 (forkhead box C1)
- GPATCH1 (G-patch domain containing 1)
- GTF2H2B (general transcription factor IIH subunit 2B (pseudogene))
- H2BC10 (H2B clustered histone 10)
- H3C8 (H3 clustered histone 8)
- HAUS6 (HAUS augmin like complex subunit 6)
- HIRA (histone cell cycle regulator)
- HLX (H2.0 like homeobox)
- HOXA5 (homeobox A5)
- IFIT2 (interferon induced protein with tetratricopeptide repeats 2)
- IMPDH1 (inosine monophosphate dehydrogenase 1)
- KATNIP (katanin interacting protein)
- KIAA0232 (KIAA0232)
- KIAA0753 (KIAA0753)
- KLHL3 (kelch like family member 3)
- KRT4 (keratin 4)
- LPAR3 (lysophosphatidic acid receptor 3)
- MBD5 (methyl-CpG binding domain protein 5)
- MEIS1 (Meis homeobox 1)
- MICAL3 (microtubule associated monooxygenase, calponin and LIM domain containing 3)
- MRPL52 (mitochondrial ribosomal protein L52)
- MUL1 (mitochondrial E3 ubiquitin protein ligase 1)
- NABP2 (nucleic acid binding protein 2)
- NAG18
- NBEAL2 (neurobeachin like 2)
- NDE1 (nudE neurodevelopment protein 1)
- NDUFAF7 (NADH:ubiquinone oxidoreductase complex assembly factor 7)
- NECTIN2 (nectin cell adhesion molecule 2)
- NFIX (nuclear factor I X)
- NRSN2 (neurensin 2)
- NUP42 (nucleoporin 42)
- NUP58 (nucleoporin 58)
- OAS3 (2'-5'-oligoadenylate synthetase 3)
- OBI1 (ORC ubiquitin ligase 1)
- OPLAH (5-oxoprolinase, ATP-hydrolysing)
- PCK2 (phosphoenolpyruvate carboxykinase 2, mitochondrial)
- PCYT2 (phosphate cytidylyltransferase 2, ethanolamine)
- PEX26 (peroxisomal biogenesis factor 26)
- PITPNM1 (phosphatidylinositol transfer protein membrane associated 1)
- PLA2G15 (phospholipase A2 group XV)
- PLSCR4 (phospholipid scramblase 4)
- PORCN (porcupine O-acyltransferase)
- PPIP5K1 (diphosphoinositol pentakisphosphate kinase 1)
- PRKAB2 (protein kinase AMP-activated non-catalytic subunit beta 2)
- PRKX (protein kinase cAMP-dependent X-linked catalytic subunit)
- PROSER1 (proline and serine rich 1)
- PTCD2 (pentatricopeptide repeat domain 2)
- RAD9A (RAD9 checkpoint clamp component A)
- RASA2 (RAS p21 protein activator 2)
- RBM6 (RNA binding motif protein 6)
- RNF121 (ring finger protein 121)
- RPL23AP32 (ribosomal protein L23a pseudogene 32)
- SCML2 (Scm polycomb group protein like 2)
- SGF29 (SAGA complex associated factor 29)
- SIAH2 (siah E3 ubiquitin protein ligase 2)
- SKA1 (spindle and kinetochore associated complex subunit 1)
- SLC17A5 (solute carrier family 17 member 5)
- SLC27A5 (solute carrier family 27 member 5)
- SMG1 (SMG1 nonsense mediated mRNA decay associated PI3K related kinase)
- SND1-IT1 (SND1 intronic transcript 1)
- SPSB1 (splA/ryanodine receptor domain and SOCS box containing 1)
- SUZ12P1 (SUZ12 pseudogene 1)
- TAF13 (TATA-box binding protein associated factor 13)
- TIMM50 (translocase of inner mitochondrial membrane 50)
- TMCC2 (transmembrane and coiled-coil domain family 2)
- VWA1 (von Willebrand factor A domain containing 1)
- WASF3 (WASP family member 3)
- ZDHHC14 (zDHHC palmitoyltransferase 14)
- ZNF230 (zinc finger protein 230)
- ZNF696 (zinc finger protein 696)
- ZNF862 (zinc finger protein 862)
- ZNHIT2 (zinc finger HIT-type containing 2)

Set: dihydroergocristine-7275
